Organism: Mus musculus
Source: Enrichr library RNAseq Automatic GEO Signatures Mouse
Set type: genes differentially expressed between conditions of a GEO RNA-seq study

Up-regulated or higher (250):
Olfm1, E2f6, Tpd52l1, Ercc6l, Cenpa, Rangap1, Emilin2, Exoc3l4, Cdk1, Iglon5, 2700099C18Rik, Ggt7, Cks2, Nrk, Hpse, Zyx, Parp14, Ier5, Myct1, Vegfc, Rhou, Rapgef3, Rasl11a, Gpr176, Sting1,
Kif4, Smpd3, Herc3, Igfbp4, Rrm2, Irf5, Dusp14, Spry1, Recql4, Igfbp2, Aurka, Npr3, Rtn4rl1, Cemip, Ngf, Plcg2, Pdia5, Inhbb, Etv4, Tk1, Parm1, Ces2e, Camk2n1, BC025446, Amigo2,
Ankrd1, Gsdmd, Sgo1, Igf2, Raet1d, Ccnf, Mbnl3, Fbln1, Snca, Ism2, Wwc1, Nxph4, Npr1, Dglucy, Phactr1, Neurl1a, Rrad, Agap2, Kifc5b, Ccnb2, Pcbp3, Reep4, Eda, Incenp, Spry4,
Arxes1, Tpx2, Dlgap3, Rad54l, Arhgef39, Fam81a, Kcp, Shroom3, Cdt1, Tbx2, Nuf2, Kcnb1, Trip13, Nes, Ttk, Aurkb, Dlgap5, Tedc1, Mcm10, Anxa3, Kdelr3, Chst8, Ch25h, Ncapg, Rab3d,
H2-D1, Ube2g2, Gm6166, Grb14, Exo1, Slc1a6, Trabd2b, Lbx1, Serinc2, Rftn1, Lingo1, H2-M3, Cdca5, Adam23, Mpped2, Eif4e3, Syt12, Anxa1, Ass1, Pcp4l1, Igf2bp3, Map3k7cl, Lbp, Ccdc9b, Kifc1,
Tnfrsf12a, Cdca3, Rad51ap1, Tuft1, Stbd1, Spsb4, Srcin1, Galnt12, Plekha2, Adra1b, Pea15a, Adora2a, Itga9, Lhfpl2, Phf19, Prr5l, Hoxc13, Nusap1, Slc52a3, Ifi202b, Pde4b, Itga3, Hunk, Il13ra1, Pamr1,
Adgrb2, Spc25, Cdc45, Ly6e, Ctps1, Asf1b, Rap1gap, Otor, Rad51, Shcbp1, Hoxb9, Htra3, Tmem119, Fgf18, Bdkrb1, Ankle1, Olfml3, Styxl2, Il17re, Fen1, Ndc80, Pcsk6, Zfp467, Slc25a23, Fhod3,
Kif2c, Agtr2, Gpnmb, Ube2c, Pidd1, Rtl5, Hat1, Ccnd3, Igsf1, Nherf1, Bmp4, Mms22l, Osr2, Tro, Kcnab1, Flt4, Cdca8, Aplp1, Pif1, Rnd1, Nsg1, Abhd17c, Prkch, Pclaf, Fam124a,
Cdh17, Il6, Tagln, Ncapd2, Cenpl, Etv5, Bcam, Mcm5, Ppfia4, Ctxnd1, Chodl, Ifih1, Emp2, Zwint, Il33, Cdc20, Dnajc9, Tent5b, Pou3f3, Sprr2k, Ptprd, Melk, Cacna1d, Adm, Vip,
Tgm2, Tubb3, H2-Q4, Ptchd4, Neurl1b, Uhrf1, Atp2b4, Crmp1, Acy3, Pbk, Ddx60, Nos1ap, Arnt2, Kif15, Pimreg, Psrc1, Ddah1, H2-T11-ps, Cacna1a, Vgll3, Prkg2, Hmga2, Htra1, H2-K1, Ezr

Down-regulated or lower (250):
5730596B20Rik, Abtb2, Acan, Ace2, Acot1, Acsbg1, Adgb, Adk, Adora2b, Aff3, Agrn, Aif1l, Ang2, Angptl1, Angptl4, Anxa11, Ap1s2, Aph1b, Appl2, Aqp1, Arhgap20, Arl4c, Armc2, Arrdc3, Arsk,
Asb13, Atp1b2, B4galnt3, Bbox1, Bbs2, Bdh1, Bhlhe41, Bmf, Bmx, C130050O18Rik, C1qtnf3, C3, Ca5b, Camk1g, Ccl6, Cd24a, Cdh19, Cdk19, Chdh, Chi3l1, Chit1, Chst11, Clca2, Clmn, Cmtm3,
Cmtm5, Cnmd, Col10a1, Col27a1, Col2a1, Col5a3, Col8a1, Col9a1, Col9a2, Col9a3, Colgalt2, Cpm, Csad, Cxcr1, Cyp26b1, Cytl1, D330020A13Rik, Dcaf6, Dgat2, Dipk1a, Dock8, Drp2, Dusp10, Dusp11, Edil3,
Eeig1, Efhd1, Ehf, Enpp1, Enpp6, Erbb3, Erg, Ets2, Extl1, Faah, Fam107a, Fam180a, Fam53b, Fgfr2, Fhip1a, Fibin, Fmod, Fry, Frzb, Fzd8, G0s2, Galc, Garnl3, Gas7, Gask1a,
Gga2, Glt28d2, Gm10171, Gm11870, Gm20661, Gm5886, Gng7, Gnpda1, Gpc6, Grep1, H3c14, Hoxa2, Hyal1, Igf1, Igfals, Il17d, Il1rn, Itgb3, Itgb4, Itpr2, Jam2, Kank1, Kcna6, Kcne2, Kcnh5,
Kdsr, Kifc2, Klf13, Klf5, L3mbtl3, Lad1, Laptm4a, Lgi4, Lnx1, Maf, Magix, Man2a2, Map2k6, Map7d2, Marcks, Meltf, Mical3, Mitf, Mmp15, Mpzl1, Msi2, Mtx3, Myh14, Nebl, Nqo1,
Nrep, Ntn4, Osgin2, P3h2, Padi2, Panx3, Papss2, Parvb, Patj, Pcdhb11, Pcdhb12, Pcdhb13, Pcdhb19, Pcdhga7, Pcyt1b, Pde7a, Peli2, Penk, Plac1, Plce1, Plekhb1, Plin4, Plod1, Plxnb1, Plxnb3,
Pmp2, Pnma8b, Porcn, Pparg, Ppfibp2, Ppp1r1b, Prickle1, Prkar2b, Prtg, Ptgds, Ptgfr, Rab11fip4, Ralgapa2, Ralgps2, Rbpjl, Rnf2, Rtkn, Runx1, Scarb2, Scg2, Sema3e, Serpina3n, Sft2d2, Sgk3, Sh2d4b,
Shroom1, Sirt2, Slc25a35, Slc25a42, Slc2a1, Slc44a1, Slc5a3, Slc6a8, Smoc1, Sntb1, Socs2, Sort1, Sox5, Sox6, Sox9, Spink5, Spire1, Srpx2, St3gal4, Susd5, Tafa5, Tbc1d4, Tcf7l2, Tgfbi, Tgm5,
Thbs4, Tlr1, Tmem158, Tmem252, Tmod4, Tnmd, Tprn, Tsc22d1, Tspan15, Tspan8, Ttyh1, Tyrp1, Ucma, Vegfd, Wdr35, Wfdc13, Wfdc3, Wnk4, Wnt5b, Xrcc5, Xylt1, Ypel2, Zdhhc14, Zfp369, Zfp493

Gene set: H3K36 Mutations Sarcomagenesis H3K27 GSE69291 1
Study: GSE69291
